Gene set: GSE233679 12 V 11 NICOTINAMIDE HUMAN
Species: Homo sapiens
Database: Enrichr library RummaGEO DrugPerturbations 2025
Study: GSE233679
Set type: genes differentially expressed after treatment with a drug or compound
Resource: https://rummageo.com/

Up-regulated or higher (503):
SLITRK5, PAG1, ACKR3, TACC2, HCLS1, TRIOBP, EPHA4, TBX5, TJP2, PGF, HOXB5, INHBA, FST, SVIL, SEMA3F, ADAMTS9, HELZ2, CAV1, ERG, TNFRSF10C, KLHL6, ADGRG1, GNS, GMPR, FCHSD2,
POPDC3, ADAMTS2, SHROOM4, EDNRA, SEMA3A, SIPA1L2, DYRK4, PHC2, FYN, LAPTM5, PCDH18, RGS7BP, MMRN1, YWHAQ, RFLNB, MGAT4A, XRRA1, POU2F2, DDR2, CCDC3, ABLIM3, PIK3R3, INSYN2B, CDH13, RNF144B,
GIMAP6, TMEM132A, KIF21B, NALF1, HSD11B1, KDR, PRKAR2B, SRGAP2, MEX3A, KAZN, TBC1D9, AFAP1L1, SNRPA1, PDPR, SASH1, INSIG1, FOXF1, SPNS1, DENND3, JAK1, FABP5, TRPC6, NR2F2, CCZ1B, CAVIN2,
SPATA13, NPRL3, CPT1C, MYO1D, MEIS2, HPCAL1, CARD16, APOL1, ERAP1, TBX2, GRAP, LDB2, SLC1A1, JAG2, ADSS2, TMC8, LRRC32, L3MBTL3, VEZF1, OAF, SLITRK2, STK17A, PLCB1, KITLG, LRFN5,
GALNT6, PTK2, CDH5, CLIP3, SOCS2, CHN1, TRNP1, MAP3K20, LHX6, POLD3, ALDH1A1, CD68, RASGRP3, CHST1, STMN1, LRRC8C, PSME2, FLT4, FASLG, CD109, TRIM25, SLC4A7, NHERF2, GNA14, PIR,
CLIP2, LGALS3, SNRK, RASA3, CTRC, DIPK2B, NAV3, DPF3, WLS, MPP3, NASP, ERC1, PLPPR4, GIMAP4, GSDMC, ANKRD40, SOCS3, CDC25B, MAML3, IRF9, SNAP25, LAMB3, CTSB, COLEC12, SMOC1,
WFS1, STEAP1B, NCKAP5, CAMK2D, C1QTNF6, PDE9A, IL32, APP, SFRP1, LZTS2, HAS2, RELN, CCDC57, HLA-C, CYB5B, RALGAPA2, PCDH1, ROBO1, SPRY4, ATP8A1, NOTCH4, CD69, FGF5, TMCC3, NDN,
ELFN2, ELAPOR2, PECAM1, DYRK2, SLC5A3, DRD1, TBC1D30, KALRN, RAPGEF5, SORD, DSCAM, STRIP2, UAP1L1, DCHS1, RGS5, DAB2IP, PTN, MMRN2, LPAR1, TRHDE, WNT5A, SH3RF3, CYP26A1, PAX9, STMN3,
TMEM158, ATL1, SERPINB9, RAI14, HEYL, SCUBE3, CLDN11, PLCG2, USHBP1, TNNC1, S100A6, C12orf75, PDE2A, LMBR1, SOX12, CALCRL, ANKRD33B, FGD5, PRSS12, TMEM35A, KIF20B, CCDC102B, GLCE, SKAP2, UACA,
MCTP1, FRY, RAPGEF1, RASGRF2, ARHGAP18, LIN7A, NMT2, VWF, EMCN, VRK1, SNN, SOX9, CD93, SANBR, LRRC20, TMC7, UBE2R2, TRIM14, PLCG1, PHLDA1, HOXB3, NAMPT, SHISA3, TBC1D8, CD44,
SYNGAP1, SF3B3, DTWD1, CD40, FZD4, AK5, BMX, SNTB1, UBE2L6, SNRPF, ASRGL1, C14orf132, BTG1, EHD3, PCDHGB7, MFNG, PLEKHG4B, HLX, PAMR1, MTSS1, GMFG, ITGB1BP1, ZNRF1, PHF11, TIE1,
BACE2, PIK3C2B, FAM124B, PLAUR, RASSF2, IGFBP2, CTTNBP2, SH2D3C, BEX4, CDCP1, B3GALT5, ZNF678, SLC25A25, LOXL2, DUSP10, CHST2, NR1D2, SEMA3G, NRK, TAL1, CHRM2, PLEKHG4, PTGER2, LAMA4, ZNF514,
PIM3, COL27A1, ARRB1, MED12, STAB1, FZD7, CLU, SDC1, YPEL2, APOL3, CPXM1, CNTROB, IDH1, ABLIM1, COL12A1, CRTAC1, JCAD, FLT1, PLPP3, ITPR3, SPTLC2, MALL, EMP1, VASH1, STARD8,
LPIN1, SPATC1L, LXN, CARD8, SLC36A4, RNASE1, PMAIP1, ANGPT2, SOX18, PLEKHG1, MB21D2, HEY1, ACD, S100A13, H6PD, FAM171B, IL3RA, SH3BP2, ESAM, PLPPR1, LPIN2, ITGA5, SH3BP5, CST3, HOXB6,
ZNF438, DEPP1, VEGFC, RNF149, PRXL2A, CAMKK2, C11orf68, TM4SF1, MYO10, IGFBP4, HLA-E, METTL9, SHANK3, SULF2, CTNNAL1, PLAU, CPEB2, HLA-DRB1, ESM1, PDE5A, NHSL2, NTNG2, COL5A3, SDHA, ZNF521,
CAVIN3, AMPD3, RAB3B, CCDC71L, MYLK, ID1, PRKG1, MAP4K2, RGMB, OSR1, EGFR, AMOTL1, ATP2B4, MTUS1, PXDN, AHRR, NBPF26, NXN, UTRN, HOXA9, NAB2, MEIS1, SYT12, PDPK1, GPRIN1,
DIRAS3, SIX1, MDK, LZTS1, FOXP1, CLEC14A, LY6E, SOX11, TULP3, PKN1, SH2B3, CD82, ADAMTSL1, ABCC9, CCDC149, RHOJ, TOP1, TSPAN18, DIPK1B, MAST4, GIMAP8, MLPH, NOTCH3, ACVRL1, NDUFA5,
SHE, CD163L1, EREG, GFPT2, EXT1, FAM20C, ADCY4, EPB41L5, SYNJ2, IPO11, PKIG, ASF1A, PDP2, PPIF, ADGRL2, ITGA6, SV2A, DYSF, PRKCSH, ALK, NLGN2, KIAA0040, NQO1, HYAL2, ZMIZ1,
RNF114, NUDT4, FZD1, KCNH8, CLEC1B, BCL6B, SPRY2, REC8, PPP1R16B, ACE, GBP2, NFYA, PALD1, PPP2R3A, NLRP1, SLC4A8, AGPAT4, FMN1, TSPAN15, INKA2, NPBWR1, PCDH7, CETN2, IGF2BP3, ZBED1,
DHCR24, SCARF1, NUCB1, HECW2, METAP1, IGFBP6, MSANTD3, FOSL1, LTBP1, UBD, FOXK1, PDGFRB, CDK2, H1-0, ADGRF5, WDR45B, PREX2, TBX3, TMPRSS2, DUSP5, HIP1, GPIHBP1, GUSB, AFF3, PYGB,
SYNE3, DIPK2A, EMP2

Down-regulated or lower (552):
AARS1, ABCA8, ACO1, ACSL1, ACTA2, ACTG1, ACTR3, ADAM10, ADAM12, ADAM19, ADAM9, ADAMTS6, ADARB1, ADCY7, ADCY8, ADI1, AFAP1, AGTPBP1, AHCY, ALCAM, ALDH1A3, ALDH1L2, AMIGO2, ANGPT1, ANGPTL4,
ANK3, ANKLE2, ANKRD1, ANKRD50, ANOS1, ANTXR1, ANXA5, ANXA6, AP4E1, APBB2, APCDD1L, ARHGAP29, ARHGAP35, ARHGAP9, ARHGDIB, ARHGEF10, ARHGEF3, ARSG, ARSK, ASCC3, ASNS, ATP11B, ATP13A2, ATP13A3, ATP2A3,
ATP6V1D, AVEN, B3GNT2, B4GALT1, BASP1, BEX2, BGN, BHLHE40, BICC1, BLTP3A, BNC1, BPNT1, C1D, C1GALT1C1, C1orf198, C5orf46, CADM3, CALD1, CALU, CANX, CAP1, CAPRIN2, CCDC68, CCDC80, CCDC85A,
CCNA1, CD200, CD274, CDC42SE1, CDH10, CDH11, CDH2, CDH6, CDK14, CDPF1, CECR2, CEMIP, CEMIP2, CERCAM, CFH, CHSY1, CITED4, CLIC4, CLMN, CLN8, CNN1, COL1A2, COL4A4, COL4A5, COL5A1,
COL8A1, COLGALT1, CPA4, CPPED1, CRACR2A, CREG1, CRELD1, CSGALNACT2, CTPS1, DAAM1, DAPK1, DBNL, DDAH1, DDIT4, DHRS3, DIAPH3, DLC1, DLG1, DMD, DNAJB11, DNAJC10, DOCK5, DOK4, DPP4, DPP9,
DPYSL3, DSC3, DSE, EBF3, EDEM1, EDIL3, EDN1, EEF1A1, EEF1G, EIF4EBP2, EMB, EML4, ENAH, ENC1, EPDR1, EPHA2, EPHB6, EPS8, ERAP2, ERCC6, ERLEC1, ETFB, EVI5, EXT2, EZR,
F2RL1, FAM177A1, FASN, FAT1, FAT4, FBLIM1, FBLN5, FBN1, FBN2, FERMT2, FGF13, FHL2, FIBIN, FILIP1L, FKBP10, FKBP5, FN1, FNDC3B, FOXN3, FOXO3, FRMD6, FRS2, FSTL1, FSTL3, FUT8,
GABBR2, GABRE, GADD45A, GADD45B, GALNT10, GALNT2, GARS1, GAS6, GCNT1, GGCX, GLIPR1, GLIPR2, GLMN, GNG12, GPR158, GPRC5B, GRIA3, GRIK5, GSPT1, GSTM1, GSTT2B, GUCY1A2, GULP1, HAND2, HDLBP,
HEG1, HERPUD1, HHIP, HIVEP1, HOMER2, HSP90B1, HSPA13, HSPA5, HSPB7, HSPD1, IGF1R, IGFBP7, IKZF2, IL1A, IPO5, IRS2, ITGA11, ITGA4, ITGAV, ITGB1, ITGB5, ITGB8, ITIH3, ITPR1, ITSN1,
JDP2, KBTBD11, KCNK6, KCNT2, KEL, KIF20B, KIF21A, KIF26B, KIRREL1, KLHL4, KRT17, KRT18, KRT8, KRT81, LAMA2, LAMA4, LARP4B, LASP1, LATS2, LDHA, LGR4, LIMA1, LIMS1, LITAF, LMCD1,
LMO7, LMOD1, LOC102724428, LOC102724560, LOX, LOXL3, LPCAT2, LRP10, LRP5, LRRC38, LTBP3, LTC4S, MAML2, MAN2A1, MAOA, MAP1B, MAP3K6, MAP4K3, MARCHF4, MBOAT2, MCC, MCFD2, MDFI, MEGF6, MEST,
MFAP2, MICAL2, MIGA1, MINDY2, MLEC, MMP2, MN1, MPZL1, MRC2, MRTFA, MSRB3, MTDH, MTHFD2, MXD1, MYADM, MYH10, MYH13, MYH4, MYL12A, MYL12B, MYL6, MYL9, MYO15B, MYRF, NAAA,
NANS, NAV1, NBPF10, NBPF3, NCOA3, NEDD9, NEGR1, NEK7, NF2, NFIA, NFIB, NGF, NIPA1, NIPAL1, NNMT, NOTCH2, NOTCH2NLB, NQO2, NRCAM, NSG1, NT5DC1, NT5DC2, NUAK1, NXF3, NXPH4,
NYNRIN, OLIG3, OR10K1, OXTR, P2RX1, P2RX5, P4HA1, P4HB, PACS1, PALLD, PAPPA, PAPSS2, PAWR, PCDH10, PCDH9, PCDHB11, PCED1B, PCGF5, PCK2, PCYT1A, PDE10A, PDGFC, PDIA3, PDIA4, PDLIM3,
PDLIM5, PEA15, PER1, PGK1, PGRMC2, PHACTR2, PHF10, PHLDB2, PICALM, PIEZO2, PIGO, PIK3C2A, PIP5K1A, PKP2, PLAT, PLEK2, PLIN4, PLK2, PLOD1, PLOD2, PLP1, PLPP4, PLXDC2, PLXNB2, POFUT2,
POGLUT1, POLD4, PPIB, PPP3CA, PRICKLE1, PRICKLE2, PRR5L, PRSS23, PSMB2, PSPH, PSTPIP2, PTGFRN, PTGS1, PTPN14, PTTG1IP, PTX3, RAD23B, RBMS1, RECK, RESF1, RGS11, RGS4, RHOBTB3, RMDN3, RND3,
RORA, RPL13A, RPL21, RPL27A, RPL4, RPL5, RPL7, RPL9, RPN1, RPS12, RPS27A, RPS6KA2, RPS8, RRAS2, RSPRY1, RTCA, RUNX1, SARS1, SC5D, SEC14L2, SEC61A1, SEL1L, SEL1L3, SELENOM, SELENOT,
SEMA3C, SEMA3D, SEPTIN11, SEPTIN7, SERINC5, SERPINE1, SERPINE2, SERPINH1, SGK1, SGMS2, SH2D4A, SH3PXD2A, SHOX2, SIPA1L1, SIRAL2, SIRPA, SKIL, SLC12A2, SLC19A2, SLC25A23, SLC25A3, SLC25A37, SLC26A2, SLC2A1, SLC39A14,
SLC3A2, SLC44A1, SLC46A3, SLC7A2, SLC7A5, SMAD7, SMARCA2, SMIM29, SNX6, SORT1, SOX17, SOX2, SPATS2, SPECC1, SPOCK1, SPTAN1, SPTBN1, SRFBP1, SRGN, SRPRB, SSC5D, SSR3, ST14, ST3GAL5, ST6GAL2,
STAT3, STC2, STK38L, STT3B, STXBP6, SUGCT, SULF1, SULT1B1, SULT1E1, SVEP1, SYNPO, SYT8, TAGLN, TAGLN2, TANC2, TAX1BP1, TBX18, TCTA, TDG, TEAD1, TERB1, TES, TEX2, TFAP2A, TFPI2,
TFRC, TGFB2, TGFBI, TIAM1, TIPARP, TLR4, TM2D2, TMED3, TMEM156, TMEM164, TMEM44, TMTC1, TNFAIP6, TNFRSF10D, TNIK, TNNT1, TNS1, TPBG, TPM1, TPM2, TRAM2, TRIM58, TRIO, TSPAN13, TSPAN14,
TXNRD1, TYRO3, UAP1, UBASH3B, UGCG, UNC13B, UNC5B, USP9X, VCAN, VDR, VOPP1, WNT2B, WWC2, XBP1, YES1, YIPF5, YKT6, YWHAZ, ZBTB16, ZBTB38, ZFHX4, ZMAT3, ZNF175, ZNF185, ZNF641,
ZNF703, ZNG1A
